3d PTU
Rattus norvegicus, Enrichr library TG GATES 2020

Set type: genes differentially expressed in rat or human cells and tissues after a compound
Resource: https://toxico.nibiohn.go.jp/english/

Genes (110):
- Abhd2 (abhydrolase domain containing 2, acylglycerol lipase)
- Gstk1 (glutathione S-transferase kappa 1)
- Reep6 (receptor accessory protein 6)
- Cpt1a (carnitine palmitoyltransferase 1A)
- Dap (death-associated protein)
- Mgp (matrix Gla protein)
- Slco1a6 (solute carrier organic anion transporter family, member 1a6)
- Ugt2b34l1 (UDP glucuronosyltransferase 2 family, polypeptide B34 like 1)
- Mki67 (marker of proliferation Ki-67)
- Eeig1 (estrogen-induced osteoclastogenesis regulator 1)
- Ugp2 (UDP-glucose pyrophosphorylase 2)
- Slc17a1 (solute carrier family 17 member 1)
- Snrnp25 (small nuclear ribonucleoprotein U11/U12 subunit 25)
- Ptprc (protein tyrosine phosphatase, receptor type, C)
- LOC102551211
- Mgst2 (microsomal glutathione S-transferase 2)
- Poteml2 (POTE ankyrin domain family member M like 2)
- Hibch (3-hydroxyisobutyryl-CoA hydrolase)
- Prkag2 (protein kinase AMP-activated non-catalytic subunit gamma 2)
- Serpina6 (serpin family A member 6)
- Retreg1 (reticulophagy regulator 1)
- Csad (cysteine sulfinic acid decarboxylase)
- Slc43a1 (solute carrier family 43 member 1)
- Prelid2 (PRELI domain containing 2)
- Gstm2 (glutathione S-transferase mu 2)
- Tceal1 (transcription elongation factor A like 1)
- Gstp1 (glutathione S-transferase pi 1)
- Edc3 (enhancer of mRNA decapping 3)
- Mmd2 (monocyte to macrophage differentiation-associated 2)
- Tmed3 (transmembrane p24 trafficking protein 3)
- Plcxd2 (phosphatidylinositol-specific phospholipase C, X domain containing 2)
- Cd5l (Cd5 molecule-like)
- LOC684841
- Trib3 (tribbles pseudokinase 3)
- Tcea3 (transcription elongation factor A3)
- Aspg (asparaginase)
- Il1b (interleukin 1 beta)
- Chmp4c (charged multivesicular body protein 4C)
- Dnaja1 (DnaJ heat shock protein family (Hsp40) member A1)
- Plekhb1 (pleckstrin homology domain containing B1)
- Akip1 (A-kinase interacting protein 1)
- Cxcl12 (C-X-C motif chemokine ligand 12)
- Ppm1k (protein phosphatase, Mg2+/Mn2+ dependent, 1K)
- Krt79 (keratin 79)
- Tsc22d1 (TSC22 domain family, member 1)
- Spa17 (sperm autoantigenic protein 17)
- Ca2 (carbonic anhydrase 2)
- Idh2 (isocitrate dehydrogenase (NADP(+)) 2)
- Psat1 (phosphoserine aminotransferase 1)
- Il15 (interleukin 15)
- Glyatl2 (glycine-N-acyltransferase-like 2)
- Aldh1a1 (aldehyde dehydrogenase 1 family, member A1)
- Gstm3 (glutathione S-transferase mu 3)
- Abcc3 (ATP binding cassette subfamily C member 3)
- Coq10a (coenzyme Q10A)
- Rhbdf1 (rhomboid 5 homolog 1)
- Ubd (ubiquitin like modifier D)
- Ift25 (intraflagellar transport 25)
- LOC100912167 (uncharacterized LOC100912167)
- Rnf152 (ring finger protein 152)
- Epcam (epithelial cell adhesion molecule)
- Oaf (out at first homolog)
- Gsta3 (glutathione S-transferase alpha 3)
- Slc19a2 (solute carrier family 19 member 2)
- Sugct (succinylCoA:glutarate-CoA transferase)
- Epha2 (Eph receptor A2)
- Slc34a2 (solute carrier family 34 member 2)
- Ccl6 (C-C motif chemokine ligand 6)
- Srd5a1 (steroid 5 alpha-reductase 1)
- Aldh1l1 (aldehyde dehydrogenase 1 family, member L1)
- Osbpl11 (oxysterol binding protein-like 11)
- Fitm2 (fat storage-inducing transmembrane protein 2)
- Rhof (ras homolog family member F, filopodia associated)
- Ccnd1 (cyclin D1)
- Apol9a (apolipoprotein L9a)
- Bdh2 (3-hydroxybutyrate dehydrogenase 2)
- Ddhd1 (DDHD domain containing 1)
- Veph1 (ventricular zone expressed PH domain-containing 1)
- Trio (trio Rho guanine nucleotide exchange factor)
- Ugt2b1 (UDP glucuronosyltransferase 2 family, polypeptide B1)
- Slc22a5 (solute carrier family 22 member 5)
- Asb5 (ankyrin repeat and SOCS box-containing 5)
- Irf7 (interferon regulatory factor 7)
- Gtpbp4 (GTP binding protein 4)
- Acsf2 (acyl-CoA synthetase family member 2)
- Snx10 (sorting nexin 10)
- Aldh1b1 (aldehyde dehydrogenase 1 family, member B1)
- Serf1 (small EDRK-rich factor 1)
- Gstt1 (glutathione S-transferase theta 1)
- Atp5if1 (ATP synthase inhibitory factor subunit 1)
- Mcpt1 (mast cell protease 1)
- LOC102555400
- G6pc2 (glucose-6-phosphatase catalytic subunit 2)
- Akr7a3 (aldo-keto reductase family 7 member A3)
- Fyb1 (FYN binding protein 1)
- Cd320 (CD320 molecule)
- Gpd2 (glycerol-3-phosphate dehydrogenase 2)
- Gstm4 (glutathione S-transferase mu 4)
- Cacna1f (calcium voltage-gated channel subunit alpha1 F)
- Irf1 (interferon regulatory factor 1)
- Aqp7 (aquaporin 7)
- Popdc2 (popeye domain cAMP effector 2)
- Xbp1 (X-box binding protein 1)
- Slc25a12 (solute carrier family 25 member 12)
- Ugt2b7 (UDP glucuronosyltransferase family 2 member B7)
- Svil (supervillin)
- Atxn7l1 (ataxin 7-like 1)
- Pbsn (probasin)
- Pdp2 (pyruvate dehydrogenase phosphatase catalytic subunit 2)
- Fmo4 (flavin containing dimethylaniline monoxygenase 4)
